# Non-Structural Ns1 Localization Anatagonism GSE156060 2

Organism: Homo sapiens
Source: Enrichr library RNAseq Automatic GEO Signatures Human
Set type: genes differentially expressed between conditions of a GEO RNA-seq study

Up-regulated or higher (250):
ADAMTSL4, AGBL2, AKR1B15, ALDOC, ALPK3, ANKRD26P1, ANKRD30BL, ANKRD35, AOC3, APOL6, ARL10, ARRDC3, ATXN3, AVIL, B2M, B4GALNT2, BATF2, BCL3, BEND4, BEST1, BHLHE40, BICDL2, BRK1, CA14, CACNB3,
CAND2, CAPN12, CCL5, CD68, CDH23, CDK5R1, CDR1, CFAP70, CHD2, CHD5, CHRNB2, CMYA5, COL17A1, COL20A1, COL9A3, CPM, CPT1C, CREM, CRYBA1, CSRNP1, CTD-3088G3.8, CTSH, DCST2, DDN, DLGAP1,
DNASE1L3, DOK3, DQX1, DTX3L, DUSP8, EEF1B2, EFCAB12, EGR1, ERN2, ERVW-1, ETS2, FAM177B, FAM20A, FAM228B, FAM241A, FBXW10, FBXW10B, FCGR2A, FERMT3, FES, FNDC11, FOS, FXYD4, GARIN5B, GCNA,
GDF7, GLRX5, GRAMD2A, GRM2, H2BC11, H2BC4, H4C9, HCFC1R1, HEATR9, HELZ2, HERC5, HES1, HNRNPH3, HOMER2, HOXB7, HOXB8, HPN, IFI6, IFIH1, IFIT1, IFIT2, IFIT3, IFIT5, IFNA5, IL17RE,
IQCN, IRF1, IRF7, IRF9, ISG15, ISG20, ITGA10, ITGA2B, ITGA7, JMJD6, JUNB, KCNB1, KIAA2012, KLB, KLF10, KLHL3, KLHL35, KRT86, KRT87P, LAG3, LASP1NB, LAT2, LDHAL6A, LDHC, LGALS4,
LGR5, LRRC25, LRRK1, LY6G6C, MPIG6B, MRNIP, MROH3P, MT-CO1, MT-CO2, MT-CO3, MT-CYB, MT-ND1, MT-ND5, MTATP6P1, MTO1, MTRNR2L8, MX1, MYH3, MYLK3, MYO1G, NAALAD2, NDUFB4P11, NEB, NFE2L3, NLRC5,
NPR2, NUP210L, NUTM2D, NUTM2E, OAS1, OAS2, OASL, PADI6, PARP15, PARP9, PCARE, PCF11, PCYT2, PDZD2, PER1, PFKFB4, PKD1L1, PKD1L3, PLD4, PLEKHG6, POU2F2, PPP1R18, PRKCG, PRPH, PRRT2,
PURA, PYGM, RAB21, RARA, RASGRP2, RBBP6, REC8, REM2, RGMA, RIGI, RILPL2, RND1, RP11-385D13.1, RP11-465B22.3, RP11-466G12.3, RP11-468E2.4, RP11-849F2.7, RPL29, RPL30, RPL32, RPL37, RPL37A, RPL38, RPL39, RPLP2,
RPS17, RPS18, RPS19, RPS2, RPS21, RPS24, RPS28, RPS29, RPS6KL1, RPS8, SACK1E, SAMD14, SAMD9, SCN1B, SCN3B, SERTAD3, SLC16A12, SLC18A2, SLC47A2, SLC6A4, SLC7A14, SMG1P7, SOX15, SP100, SP110,
SPRY4, SPTBN5, SSC5D, SSPOP, SV2A, SYNE3, SYT11, TDRD12, TDRD7, THAP2, TMEM184A, TOGARAM2, TPT1, TRIM69, TRIM72, TTC21A, TUBB1, UQCRB, USP18, VN2R3P, YTHDC1, ZC3H10, ZC3HAV1, ZNF561, ZNF596

Down-regulated or lower (250):
ABCB6, ABCC1, ABCC2, ABHD2, ABTB3, ACACA, ACTG1, ACTN4, ADNP2, AFAP1, AHNAK, AHNAK2, AKAP13, AKAP9, AMIGO2, ANKFY1, ANKRD50, ANKRD52, AR, ARAP1, ARFGAP1, ARHGAP11A, ARHGEF1, ARHGEF11, ARL4C,
ASPM, ASXL2, ATG2A, ATP9A, BCL9L, BIRC6, BMPR1B, BOD1L1, BRD8, BTG1, CAD, CAVIN1, CBX6, CDC42BPA, CDK6, CELF1, CELSR1, CENPF, CHD6, CHST3, CIT, CKAP5, CLUH, CNOT1, CPSF1,
CPT1A, CREBZF, CRIM1, CYFIP1, DENND11, DGCR2, DGKD, DHX37, DHX8, DKK1, DLG5, DNMT1, DOCK5, DST, DUSP5, DYNC1H1, ECT2, EDN1, EEIG1, EP400, ERC1, ERMP1, ERRFI1, ESPL1, FAM20B,
FASN, FAT1, FBN2, FCGBP, FLNA, FLNB, FNDC3B, FOSL2, FOXK1, FRAS1, FZD2, GCN1, GCNT3, GEMIN4, GIGYF1, GIGYF2, GLG1, GOLGB1, GPRC5A, GRN, GTF3C1, HBP1, HEATR1, HEATR5A, HERC1,
HERC2, HERC2P2, HMGB2, HMOX1, HSPG2, HUWE1, IGF2R, IGSF3, INCENP, INF2, INSR, INTS1, IQGAP3, IRF2BP2, IRS1, ITGB4, ITPR3, ITPRIPL2, KDM5A, KIF13B, LAMA5, LAMB2, LAMC1, LMNB1, LRP1,
LRP6, LRP8, MACF1, MAFG, MAP1B, MARS1, MAVS, MDN1, MED12, MEPCE, METTL16, MICAL3, MISP, MLXIP, MRTFA, MSH6, MTCL2, MTOR, MTR, MUC5B, MYBBP1A, MYCBP2, MYH9, MYO5A, NBAS,
NCOA3, NOP9, NUMA1, NUP210, OGT, OSGIN1, PAPPA, PDCD11, PDPR, PFAS, PFKFB3, PHF3, PIEZO1, PKDCC, PLEC, PLK2, PLXNA1, POLE, POLR1A, POLR2A, PPP1R15B, PRAG1, PRKDC, PRPF6, PRPF8,
PYGB, RAI1, RANBP2, RBM12, RHOBTB1, RIF1, RNF169, RNF19A, RNF213, ROR1, RPTOR, RRP12, RTL6, SACK1H, SCAF8, SEC16A, SFT2D2, SLC6A6, SLC7A1, SMAD3, SMC1A, SMCR8, SMG6, SNRNP200, SNX33,
SORL1, SOX4, SPTAN1, SPTBN1, SRC, SRCAP, SRSF2, SRSF5, SRXN1, ST6GAL2, SYNE1, SYNE2, SYNM, TBC1D8, TBCD, TBX18, TCAF1, TGFBR2, THBS1, THSD4, THSD7A, TLN1, TNFRSF1A, TNKS, TNPO1,
TNRC18, TNS3, TPR, TRIM16L, TRPC4AP, TRRAP, TSKU, TXNRD1, UBR3, UBR4, UGGT1, UHMK1, UNKL, UPF1, URB1, UTRN, VCAN, VCP, VPS13C, WDR6, WDR81, ZFAND5, ZFHX3, ZNF469, ZNF740

Study: GSE156060
